Organism: Homo sapiens
Source: Enrichr library LINCS L1000 Chem Pert
Set type: genes differentially expressed after treatment with a drug or compound
Resource: https://clue.io/

Up-regulated or higher (130):
AARS1, AASS, ABR, ACACA, ACAN, ACHE, ADCY2, ADH5, AKR1A1, ANGPT2, ANKRD12, ANP32A, AP2S1, AP3S2, APOF, ARHGAP12, ASF1A, ASRGL1, ATP9B, BABAM2, BBX, BIN1, BIRC3, BSPRY, C11orf71,
CACNA1D, CASP1, CAV1, CBFA2T2, CBLL1, CCDC25, CCDC59, CCL25, CD81, CDH15, CDH3, CDHR1, CDK4, CEBPB, CEP97, CHD7, CLN3, CNDP2, COL1A1, CPD, CRYGB, CST8, CSTF1, CXCL9, CYP2W1,
DERA, DICER1, EDDM3A, EDEM3, EP300, EPS8, ERGIC3, ERLIN1, FAM13B, FN1, FOXG1, FZD9, GAPDH, GGA1, GLO1, GRM1, GYG2, HADHA, HDGFL3, HNF4G, HS3ST1, HSP90B1, HSPH1, IGHM, IKBKB,
IKBKE, IL13RA1, ITGB3, JPT2, JUN, KAT7, KIF2C, KLHL26, KRT12, LDB3, LOXL1, MELK, MPIG6B, NOSIP, NPBWR2, NPM1, NR2F6, NREP, NTRK2, NUP62, NUSAP1, PAGR1, PENK, PKP3, PLPBP,
PMM2, PMP22, PMPCA, PNLIPRP2, POLD4, PPIG, PRCP, PRY, PTK2B, PWP1, RABL6, RARB, REX1BD, RFC2, RITA1, SLC19A4P, SPACA9, ST3GAL6, STIMATE, TAFAZZIN, TLCD3A, TMEM258, TRAP1, UBE2C, UBE2L6,
UBQLN2, VWA7, WASHC3, ZBTB3, ZNF586

Down-regulated or lower (156):
IFT122, CARMIL1, FBXO11, HS6ST1, P2RY2, HNF4A, AMACR, RRN3, CALM1, TACC2, P2RY14, COG7, ASMT, CD86, ATRX, OPRM1, GAPDH, DYNLL1, TMT1A, QTGAL, EPRS1, BCAR3, CDK2, CASK, DPYD,
ATP2B1, RBCK1, ATXN10, COL8A1, TMEM109, AP2B1, TRAPPC6A, POLB, PTK2, DLX5, AURKA, MLN, IDH1, H2AC6, AFF1, NRCAM, BCAT1, RRAGA, IDH3A, IL16, CHRNA4, BLNK, GRIN1, HBB, HDAC6,
ADAMTS8, HSPG2, DPF2, ARHGAP35, NRAS, DNAH17, CALU, CLN5, GPR161, NNT, AAK1, NPRL3, HNRNPH2, NUDT21, CNOT4, GABBR1, CASP10, C6orf62, TRIM2, INTS3, HCN2, SPAG7, DNAJC9, COX7B, HES1,
ATP6V1D, BLOC1S1, CD8A, CDK16, CD164, PAFAH1B1, NRXN2, ALG6, CLINT1, TGFBR2, KATNA1, SLC25A5, PAPPA2, CBFA2T2, SIRT5, EHD2, FXYD6, PTGER4, ZNF821, BHLHE40, DNTTIP2, ARL6IP4, PLEKHH3, CD24, CPNE3,
KRT31, CA4, HNRNPH3, LPCAT4, ALDH3B1, ARID5B, BAIAP2, CD163, BAHCC1, ARPP19, IFT81, ATP2A3, BMP7, ARHGAP33, CUL5, ATF1, ETF1, CLIC4, FRMPD1, P2RY13, COX7A2, ZNF83, DLGAP2, CDC16, PSMC6,
STK39, MOG, LHCGR, HDGFL3, ODR4, ATP6V1F, IFT74, ZNF862, LAMB4, FXYD7, P4HA2, SLC26A1, EXOSC2, CMPK1, CR2, ASB4, HESX1, DHRS2, ACSBG1, ADAMTS7, IKBKE, FAM131A, DNAJB4, ALG12, BHMT2,
ANAPC5, RREB1, KCNS1, ARL1, CTSE, DNASE2

Gene set: CPC005 PC3 24H-bntx maleate-10.0
